CPC020 PC3 24H-westcort-10.0
Homo sapiens, Enrichr library LINCS L1000 Chem Pert

Set type: genes differentially expressed after treatment with a drug or compound
Resource: https://clue.io/

Up-regulated or higher (11):
- ACKR4 (atypical chemokine receptor 4)
- ATXN7L1 (ataxin 7 like 1)
- BPESC1 (blepharophimosis, epicanthus inversus and ptosis candidate 1)
- CACNG4 (calcium voltage-gated channel auxiliary subunit gamma 4)
- CEP85 (centrosomal protein 85)
- DCTN5 (dynactin subunit 5)
- GNL3L (G protein nucleolar 3 like)
- NOL7 (nucleolar protein 7)
- NRG1 (neuregulin 1)
- PSMA7 (proteasome 20S subunit alpha 7)
- PTPN13 (protein tyrosine phosphatase non-receptor type 13)

Down-regulated or lower (23):
FPR2 ATG9A FKBP15 TMEM132A XK LIN7A HUS1 KRT31 COPS7B CYP4A11 TANC2 SLC25A13 CASP2 ACAT2 AKAP13 CREB3L1 CCHCR1 PEX11A IL6ST DPT LOC100508797 HMBS ATF1
